Organism: Mus musculus
Source: Enrichr library RNAseq Automatic GEO Signatures Mouse
Set type: genes differentially expressed between conditions of a GEO RNA-seq study

Up-regulated or higher (250):
Ltc4s, Ier3ip1, Ccl8, Gm29609, Kif1a, Tinf2, Irf7, Spc24, Cd4, Ccr5, Scarf1, C1qa, Rnf17, Gm13341, Pcdhac2, Miga1, Ppm1l, Cav2, Tmem109, Pilra, St3gal5, BC024978, Pilrb2, AW554918, Tlr6,
Brcc3, Serpinb9b, Gdf3, Psmc3ip, Nabp1, Polr2l, Aif1, Hacd3, Zmynd15, Tnfsf13, Gm12187, Lst1, Slc35d1, RP24-77E13.4, Spopl, Antxr2, Akr1b8, Tmem219, Paqr3, Idi1, Coxfa4l2, Gatm, Gm5931, Impdh2, Ociad2,
Commd10, Emp2, AC245272.1, Gm14176, Limd2, Carhsp1, Sez6l2, Gm13736, Gm28042, Fam131a, H2-Aa, Mfhas1, Slc41a2, Rps27a-ps3, Kansl2-ps, Cyp2r1, Colgalt1, Gm14288, Serpinb8, Ugt1a10, Spn, Nolc1, Itgam, Cst3, Igf1,
Gm9797, Gm10288, Irf5, Pik3cg, Rac1, Capza1-ps1, Map3k15, Zfp991, Tspan15, Erdr1x, Ahcyl, Rpl34-ps1, Ap3s1-ps1, Zbtb21, Gm14308, Trmt112-ps2, Arhgap10, Lsp1, Raet1d, Dpep2, Syce2, Scimp, Pafah1b3, Psmg4, Cd52,
Emp3, Erlin1, Msra, Slamf9, Cd9, Fcgr4, Gmip, Mzt1, Apoc2, Bst1, Smox, Klhl9, Ly6a, Pltp, B3gnt3, 2310009B15Rik, Gm5641, Pilrb1, Clec1b, Clec16a, Ywhah, Znf41-ps, Ppp1r12b, Cklf, Asb4,
H2-T24, Npc2, Alpk1, Gm11847, Lipn, Tcof1, Ndufb4, Ssr4, Tmcc3, Csf2rb2, Rassf1, Lsm7, Jpt1, Socs5, Nr1h3, Mylip, Ms4a6b, Ugt1a6b, Ugt1a1, Smpdl3b, Gm42715, Glrx, Slc10a3, Prkn, Dcaf15,
Cass4, Cyp4f18, Osgep, Cd74, Gstt3, Ugt1a8, Cfp, Klf4, Cd300ld4, Phc2, Emilin2, Fbxo42, Cd86, Pmf1, Slco4a1, mt-Atp6, Rps6-ps3, Cxcl14, Bcl2l1, Qpct, Eif1b, Celf4, C1qb, Wdr55, Slamf8,
Wdfy1, Zfp992, Tent5c, Ostc, Siglece, Blnk, B3gnt7, GM43796, Gm8624, Plod3, Sirpb1b, Chd9, Zfp268, Pam16l, Erhrt-ps, Bst2, Ctla2b, Epsti1, Pdgfb, Pakap, Folr2, Lrmda, Gpr162, Ugt1a6a, GM20721,
STRA13, Gm10233, Zfp969, Dusp4, Gm8797, Itgax, Amd2, Ankrd37, Ifi27l2a, Lipt1, Runx3, Ccr3, Camk2n1, Crem, Sec61g-ps2, Gm5620, Sema4d, Ly6e, Fhit, Jade2, Mboat1, Gm43442, Skint8, Btg1, Hook2,
Gm13772, Bend4, Ubxn11, Arhgef18, Gm7331, Ccl6, GM26602, Lyz1, Fbl-ps2, Jpt2, Sms-ps, Il18bp, Cd300ld3, Bco2, Agap1, Acp2, Il18rap, Far2, Arhgap22, Gm9794, Pde2a, 9930111J21Rik2, Ugt1a7c, Cacna1f, Zfp597

Down-regulated or lower (250):
Gabre, Tspan7, Nedd4, Farp1, Ryk, Pdgfd, Cnn1, Aldh1a2, Scarf2, Col4a1, Angpt4, Pdlim1, Fat4, Ccn1, Samd4, Rbms3, Mxra8, Hspb8, Adam23, Gm28635, Mcam, Tgfb1i1, Ptprk, Loxl2, Gm14017,
Ssc5d, Tln2, Prrx1, Col5a2, Ddr2, Igdcc4, Thbs3, Gm12896, Col12a1, Foxc1, Kctd17, Tfr2, Gm10123, Sorcs2, Tpm1, Slc4a3, Mfap5, Dkk3, Ak1, Akap12, Col3a1, Lamb2, Pafah2, Loxl1, Col5a1,
Cpxm1, Prkca, Ephb4, Gm7809, Nexn, Dbn1, Bicc1, Amotl2, Esm1, Gm14760, Msx1, Mfap2, Col1a2, Aoc3, Fam20c, Srpx2, Tmem47, Lama5, Mme, Cnn3, Faxc, Thbs1, Lrch2, Nol3, Gpc4,
Pla2r1, Fbln5, Postn, Gm14411, Eya2, Selenok-ps8, Dtna, Clstn1, Actg2, Arap2, Hspb1, Ston1, Rhobtb3, Rps12-ps9, Gm28437, Efemp2, Col8a1, Fn1, Arhgef25, Mast4, Gm14410, Pappa, 3830403N18Rik, Itih2, Ephx1,
Col1a1, Sema3a, Pla2g4b, Tpm2, Sdc2, Islr, Cald1, Ncam1, Sgce, Nsg1, Traf4, Rpl34, Ccdc80, Gje1, Cdr2l, Ebf1, Msrb3, Gm18180, Rbfox2, Thbs2, Tbx18, Csrp2, Evc, Stard13, Pard3,
Mmp2, Ghr, Rpl30-ps1, Itga11, Acta2, Unc5b, Cox6a2, Fkbp10, Hspg2, Cyp1b1, Sorbs1, Gpx3, Vnn1, Sparc, Pakap, Fbn1, Cd300ld5, Nid2, Synpo2, Ccn4, Lamb1, Nbea, Fhl1, Myom1, Ptk7,
Nxn, Tnn, Aebp1, Tagln, Tnfrsf11b, Bgn, Lrrc27, Cavin1, Pak3, Cpe, Acvrl1, Map1a, Cd248, Synpo, Gm28661, Gpc6, Gm15429, Lrfn4, RP23-325D10.3, Ntn4, Pgk1-rs7, Nid1, Col11a1, Epb41l3, Neo1,
Slc67a1, Lrrc15, Enah, Vgll3, Adgrf5, Lyz2, Rpl15-ps3, Ogn, Fat1, Pear1, Epdr1, Igfbp7, Phldb2, Myl9, Pcolce, Plin4, Arhgef17, Tead3, Gm26558, Cacna1a, Lrrc32, Rcn3, Tspan18, Ret, Psrc1,
Gm10382, Pfn2, Gm14681, Ehd2, Eps8l1, Rpl14-ps1, Fermt2, Cnn2, Epha2, C1qtnf5, Hs6st2, Ephx2, Palld, Htra1, Mfge8, Zfp345, Map3k7cl, Myh10, Dlc1, Kif26b, Pdcd5-ps, Bok, Utp14b, Serpinf1, Plxdc2,
Gpx7, P3h3, Adamts5, Podn, Ddah1, Fbln2, Cxcl12, Gm20458, Cdkn2a, Idi1-ps1, Sfrp1, Mylk, Atp6-ps, Kirrel1, Erbb2, Aspn, Mex3a, Arhgef40, Ptprg, Dennd2b, Serpinh1, Dysf, Tgfb2, Rspo2, Slc2a10

Gene set: Decreased Tlr-Dependent Heme-Inducible Spi-C GSE100805 1
Study: GSE100805
